Organism: Mus musculus
Source: Enrichr library RNAseq Automatic GEO Signatures Mouse
Set type: genes differentially expressed between conditions of a GEO RNA-seq study

Up-regulated or higher (250):
Arf1 Akr1a1 Crym Psmb2 Wdr83os Esd Defb29 Tmem176b Tmem150a Kdg4-ps1 Uqcrfs1 Sdhb Cyc1 Haao Ptrhd1 Zfp791 Gm4374 Ecsit GM20671 Pgm2 Atp5f1b Rpl30 Sap18 Slc25a39 Aldob
Uqcrb S100a1 Rpl5 Anpep Eno1 Ndufa5 Cyb5a Dmgdh Cib1 Shmt2 Ubl5 Cox6c Capns1 Gm4202 Echs1 Sqor Smim24 Trpm2 Nme1 Sdhc Atp5pb Fars2 Ppt2 Rabggtb Tmem176a
Mtch2 Spic Gm8797 STRA13 Iscu Tpi1 Hibadh Fh1 Tsg101 Gm5822 Phyh Msrb1 Mdh1 Cyb5r3 Gm10193 Ndufv2 Pigq Adgrg1 Acsm1 Gm13772 Serf2 D2hgdh Atp6v0d1 Lrpap1 Slirp
Etfa Gabarap Psenen Got2 Bsg Slc30a2 Myl12b Ndufa12 Nsfl1c Aco1 Rnf181 Cgref1 Msra Coq6 Mipep Rpl7 Nherf4 Hadh Mrps33 Atp5mc2 Bola3 Ndufs6 Tecr Unc119b Acsf3
Rps15a-ps8 Rnf187 Tufm Grip2 Tcn2 Cyp4a32 Uqcrc1 Aldh4a1 Cbs Gstm1 Slc35a4 Prdx1 Hdhd3 Nat8f7 Fuca2 Nit1 Taf6l Glb1 Tmbim6 Cox7a2 Atp5pf Idh3g Alg3 Idh3b Gm2a
Tkfc Gm14494 Itpa Rpp40 Calml4 Dao Gm18180 Pgk1 Ldha Tmem147 Lonp1 Nubp2 Fbp1 Ndufa9 Ldhb Grina Khk Snf8 Atp5mc1 Rps28 Bhmt2 Gm15501 Hars1 Naxd Pdzd11
Aldoa Txn1 Man2b1 Mlf2 Rtcb G6pc3 Sdha Ndufa8 Pisd Hsd17b11 Bphl Pepd Usp5 Snrpd3 Copb1 Slc67a1 Rps27a Tomm7 Mrpl20 Glmp Wbp2 Pef1 Rad23a Syngr2 Trappc9
Atp5po Usp39 Ap1b1 Bdh2 Aifm1 Polr2i Csnk2b Snrpn U2af1 Fbxw8 Poldip3 AC245272.1 Coxfa4 Tspan3 Mrpl21 Ube2r2 Slc25a5 Rps11 Prdx3 Vil1 Lrrc28 Lap3 Psmd13 Rnf5 Rpl28
C1qbp Txn2 Gm16439 Sugct Spcs1 Adh1 Ndufv1 Fgfr4 Eif5a Gps1 Dnase1 Rpl27 Rnh1 Alad Adh5 Gm4045 Acsm2 Ei24 Mrpl44 Cideb Jmjd8 Ndufs5 Dlst Dhrs1 Snx31
Susd2 Cd63 Csrp2 Cfl1 Ndufs2 Slc22a2 Slc22a6 Mrpl49 Mrps17 Atp5f1a Rae1 Cox5a Frzb Fah Suclg1 Nit2 Tmbim4 Lamtor2 Rpl37rt Cycs Ddah1 Hint2 Ebp Nop10 Cs

Down-regulated or lower (250):
9930111J21Rik2, A430033K04Rik, Abca8b, Adamts14, Adamts2, Adamts5, Adamtsl1, Adgra2, Adra1b, Ahnak, Akna, Amotl1, Apba1, Apob, Arhgap23, Art4, Atp2a3, Axl, Bace1, Bgn, Bicra, C1s1, C7, Cacna1c, Cacna2d1,
Cald1, Cd2ap, Cdc42ep3, Ceacam2, Celf2, Cfh, Chst15, Chst2, Col12a1, Col1a2, Col5a1, Col6a1, Col6a2, Col6a3, Colec12, Cped1, Cplane1, Csnk1e, Cyp1b1, Cyth3, Dact1, Dcbld2, Dcn, Ddr2, Dmd,
Dnal1, Dnm3, Dock10, Dock6, Dst, Dvl3, E130308A19Rik, Ebf1, Elovl6, Eml1, Epas1, Epb41l2, Epha3, Epha5, Ets1, F2r, Fanci, Fat4, Fblim1, Fbxl18, Fgf2, Fhip2b, Flnc, Fn1, Frem1,
Frmd6, Fry, Fsd1l, Fstl1, Fyco1, Gm13340, Gm18451, GM21750, Gm3052, Gm37515, Gm43960, Gm9821, Gpc6, Grm7, Gucy1a1, Gucy1b1, Gulp1, Gvin3, Herc1, Hnrnpr, Hoxc8, Hoxd11, Hspb7, Hspg2, Il1r1,
Il6ra, Ino80d, Inpp4b, Irag1, Itga9, Itgb2l, Itpripl2, Kank2, Kcnb1, Kcnh7, Kcnip3, Kcnt2, Kirrel1, Klf7, Klhl3, Kmt2a, Lama2, Lepr, Loxl2, Lpar1, Lpp, Lrp1, Lrrn1, Ltbp4, Macf1,
Man1c1, Man2a2, Map2, Matn2, Mdm2, Medag, Meis1, Mrc2, Mrgpre, Msrb3, Mtcl2, Mxra7, Myadm, Mycbp2, Myo9a, Nav1, Nbea, Neu3, Nfat5, Nid1, Nkap, Nlgn2, Notch3, Nr4a2, Nrp2,
Olfml3, P4ha3, Pag1, Pcdhgc3, Pde3a, Pdgfra, Peak1, Peg3, Pfas, Phf21a, Pi15, Pid1, Pla2r1, Plekhg2, Plekhh2, Plxna2, Pou2f2, Ppp1r12b, Ppp1r9a, Prelp, Prickle2, Pros1, Prrc2b, Prrx1, Psd3,
Pura, Rab8b, Rbms3, Rcan2, Rcsd1, Rev3l, Rgs5, Ripor3, Rnf150, Robo1, Robo2, Rpl27rt, Scn7a, Sdk2, Sema6d, Septin8, Setd7, Sh3pxd2a, Shank1, Shisa3, Sike1, Slc25a27, Slfn5, Smoc2, Snai2,
Sned1, Sox5, Sp100, Spaca6, Speg, Spon1, Ssc5d, St6galnac5, Stard9, Ston1, Stx1b, Svep1, Syne1, Tacc1, Tarm1, Tcf4, Tet1, Thg1l, Thsd4, Thsd7a, Timp2, Tmem119, Tmem245, Tmem47, Tmod2,
Tpm4, Traf5, Tshz2, Tspan18, Ttc39b, Ubn2, Unc13b, Utrn, Vps13c, Vps33b, Xrcc3, Zbtb20, Zbtb37, Zcchc24, Zfhx3, Zfp182, Zfp37, Zfp532, Zfp641, Zfp704, Zfp788, Zfp839, Zfp865, Zfp950, Zim1

Gene list: Clock-Dependent Topology Circadian Behavior GSE101423 4
Study: GSE101423
